# Budesonide_LS 180

Organism: Homo sapiens
Source: Harmonizome dataset Tahoe Therapeutics Tahoe 100M Perturbation Atlas
Set type: drug perturbation
Association: gene-drug perturbation associations by differential expression of gene following drug perturbation
Measurement: gene expression by RNA-seq

Budesonide perturbation in LS 180 cell line (Tahoe Therapeutics)

Increased expression (100):
- GAPDH (glyceraldehyde-3-phosphate dehydrogenase)
- HSPA5 (heat shock protein family A (Hsp70) member 5)
- CEMIP (cell migration inducing hyaluronidase 1)
- SRRM2 (serine/arginine repetitive matrix 2)
- NDRG1 (N-myc downstream regulated 1)
- H1-0 (H1.0 linker histone)
- ONECUT3 (one cut homeobox 3)
- FLNB (filamin B)
- HSP90B1 (heat shock protein 90 beta family member 1)
- RNF43 (ring finger protein 43)
- MDM2 (MDM2 proto-oncogene)
- TNS4 (tensin 4)
- FAM13A (family with sequence similarity 13 member A)
- GOLGA4 (golgin A4)
- AHNAK (AHNAK nucleoprotein)
- MACF1 (microtubule actin crosslinking factor 1)
- PTPRR (protein tyrosine phosphatase receptor type R)
- TXNIP (thioredoxin interacting protein)
- TMSB10 (thymosin beta 10)
- ZFAND3 (zinc finger AN1-type containing 3)
- ESYT2 (extended synaptotagmin 2)
- PDIA4 (protein disulfide isomerase family A member 4)
- LMO7 (LIM domain 7)
- ANKRD11 (ankyrin repeat domain 11)
- RBM39 (RNA binding motif protein 39)
- GPHN (gephyrin)
- OGA (O-GlcNAcase)
- EEF2 (eukaryotic translation elongation factor 2)
- GFPT1 (glutamine--fructose-6-phosphate transaminase 1)
- ACTN4 (actinin alpha 4)
- PGK1 (phosphoglycerate kinase 1)
- SEC31A (SEC31 homolog A, COPII component)
- ZNF292 (zinc finger protein 292)
- AGAP1 (ArfGAP with GTPase domain, ankyrin repeat and PH domain 1)
- CADPS (calcium dependent secretion activator)
- NCOR1 (nuclear receptor corepressor 1)
- SLC7A11 (solute carrier family 7 member 11)
- EWSR1 (EWS RNA binding protein 1)
- PRSS3 (serine protease 3)
- MON2 (MON2 regulator of endosome-to-Golgi trafficking)
- FTH1 (ferritin heavy chain 1)
- SPTBN1 (spectrin beta, non-erythrocytic 1)
- TNFRSF10B (TNF receptor superfamily member 10b)
- TANC1 (tetratricopeptide repeat, ankyrin repeat and coiled-coil containing 1)
- KDM4B (lysine demethylase 4B)
- NCOR2 (nuclear receptor corepressor 2)
- CTBP2 (C-terminal binding protein 2)
- PPP2R2A (protein phosphatase 2 regulatory subunit Balpha)
- FNDC3B (fibronectin type III domain containing 3B)
- DNM2 (dynamin 2)
- ETS2 (ETS proto-oncogene 2, transcription factor)
- MED13L (mediator complex subunit 13L)
- ARHGAP32 (Rho GTPase activating protein 32)
- SREBF2 (sterol regulatory element binding transcription factor 2)
- GAK (cyclin G associated kinase)
- MKNK2 (MAPK interacting serine/threonine kinase 2)
- CTNND1 (catenin delta 1)
- KCNK1 (potassium two pore domain channel subfamily K member 1)
- HDLBP (high density lipoprotein binding protein)
- PRRC2C (proline rich coiled-coil 2C)
- ABHD2 (abhydrolase domain containing 2, acylglycerol lipase)
- PNISR (PNN interacting serine and arginine rich protein)
- SBF2 (SET binding factor 2)
- PAN3 (poly(A) specific ribonuclease subunit PAN3)
- MYH9 (myosin heavy chain 9)
- RREB1 (ras responsive element binding protein 1)
- PABPC1 (poly(A) binding protein cytoplasmic 1)
- ZC3H11A (zinc finger CCCH-type containing 11A)
- DGKD (diacylglycerol kinase delta)
- PRAG1 (PEAK1 related, kinase-activating pseudokinase 1)
- NR4A1 (nuclear receptor subfamily 4 group A member 1)
- DERA (deoxyribose-phosphate aldolase)
- CSNK1A1 (casein kinase 1 alpha 1)
- MINK1 (misshapen like kinase 1)
- LENG8 (leukocyte receptor cluster member 8)
- ABHD17C (abhydrolase domain containing 17C, depalmitoylase)
- KDM3A (lysine demethylase 3A)
- ITGA6 (integrin subunit alpha 6)
- TGFBR2 (transforming growth factor beta receptor 2)
- CDH17 (cadherin 17)
- SHROOM3 (shroom family member 3)
- FAT1 (FAT atypical cadherin 1)
- FHIP1A (FHF complex subunit HOOK interacting protein 1A)
- UBR4 (ubiquitin protein ligase E3 component n-recognin 4)
- PIK3C2A (phosphatidylinositol-4-phosphate 3-kinase catalytic subunit type 2 alpha)
- BIRC6 (baculoviral IAP repeat containing 6)
- COPA (coat protein complex I subunit alpha)
- DSCAM (DS cell adhesion molecule)
- RNF145 (ring finger protein 145)
- BRD4 (bromodomain containing 4)
- NF1 (neurofibromin 1)
- APBB2 (amyloid beta precursor protein binding family B member 2)
- DENND4C (DENN domain containing 4C)
- ARFGEF2 (ARF guanine nucleotide exchange factor 2)
- PPARG (peroxisome proliferator activated receptor gamma)
- EREG (epiregulin)
- MGAT5 (alpha-1,6-mannosylglycoprotein 6-beta-N-acetylglucosaminyltransferase)
- SETD5 (SET domain containing 5)
- KLF3 (KLF transcription factor 3)
- SHB (SH2 domain containing adaptor protein B)

Decreased expression (100):
- ATP1B1 (ATPase Na+/K+ transporting subunit beta 1)
- HSP90AA1 (heat shock protein 90 alpha family class A member 1)
- NPSR1 (neuropeptide S receptor 1)
- RPS6 (ribosomal protein S6)
- ACTG1 (actin gamma 1)
- PTPRK (protein tyrosine phosphatase receptor type K)
- HSPD1 (heat shock protein family D (Hsp60) member 1)
- ALCAM (activated leukocyte cell adhesion molecule)
- TFF1 (trefoil factor 1)
- RPL35A (ribosomal protein L35a)
- ZSWIM6 (zinc finger SWIM-type containing 6)
- EGFR (epidermal growth factor receptor)
- RPS8 (ribosomal protein S8)
- S100A6 (S100 calcium binding protein A6)
- PSD3 (pleckstrin and Sec7 domain containing 3)
- LOC102724023 (glutamine amidotransferase class 1 domain containing 3B)
- TPM4 (tropomyosin 4)
- PDE4D (phosphodiesterase 4D)
- RNF217 (ring finger protein 217)
- TPT1 (tumor protein, translationally-controlled 1)
- SLC12A2 (solute carrier family 12 member 2)
- MARCHF3 (membrane associated ring-CH-type finger 3)
- MAML3 (mastermind like transcriptional coactivator 3)
- SLC38A2 (solute carrier family 38 member 2)
- RPLP0 (ribosomal protein lateral stalk subunit P0)
- CEACAM5 (CEA cell adhesion molecule 5)
- BCAT1 (branched chain amino acid transaminase 1)
- LGALS3 (galectin 3)
- PPP3CA (protein phosphatase 3 catalytic subunit alpha)
- LAMA4 (laminin subunit alpha 4)
- CALM1 (calmodulin 1)
- F3 (coagulation factor III, tissue factor)
- MUC17 (mucin 17, cell surface associated)
- GREB1L (GREB1 like retinoic acid receptor coactivator)
- KRT18 (keratin 18)
- FHIT (fragile histidine triad diadenosine triphosphatase)
- CD55 (CD55 molecule (Cromer blood group))
- SOX4 (SRY-box transcription factor 4)
- B2M (beta-2-microglobulin)
- TUBA1B (tubulin alpha 1b)
- MBNL1 (muscleblind like splicing regulator 1)
- SLC35F3 (solute carrier family 35 member F3)
- SLC5A3 (solute carrier family 5 member 3)
- RPS13 (ribosomal protein S13)
- PTPRB (protein tyrosine phosphatase receptor type B)
- GLS2 (glutaminase 2)
- ATP5F1B (ATP synthase F1 subunit beta)
- BTG1 (BTG anti-proliferation factor 1)
- DNAJA1 (DnaJ heat shock protein family (Hsp40) member A1)
- SLCO1B3-SLCO1B7 (SLCO1B3-SLCO1B7 readthrough)
- INTS6 (integrator complex subunit 6)
- MRPS6 (mitochondrial ribosomal protein S6)
- KTN1 (kinectin 1)
- PTMA (prothymosin alpha)
- PITPNC1 (phosphatidylinositol transfer protein cytoplasmic 1)
- SPDYA (speedy/RINGO cell cycle regulator family member A)
- HMGA1 (high mobility group AT-hook 1)
- SIK3 (SIK family kinase 3)
- CLOCK (clock circadian regulator)
- DSTN (destrin, actin depolymerizing factor)
- PATJ (PATJ crumbs cell polarity complex component)
- SPTAN1 (spectrin alpha, non-erythrocytic 1)
- CATSPERB (catsper channel auxiliary subunit beta)
- AFF1 (ALF transcription elongation factor 1)
- RPS25 (ribosomal protein S25)
- RPS5 (ribosomal protein S5)
- FBXO11 (F-box protein 11)
- RPL31 (ribosomal protein L31)
- LDHB (lactate dehydrogenase B)
- RPL7A (ribosomal protein L7a)
- GBE1 (1,4-alpha-glucan branching enzyme 1)
- SERBP1 (SERPINE1 mRNA binding protein 1)
- RND3 (Rho family GTPase 3)
- CCND1 (cyclin D1)
- SYNE2 (spectrin repeat containing nuclear envelope protein 2)
- UBC (ubiquitin C)
- LDHA (lactate dehydrogenase A)
- ARL6IP1 (ARL6 interacting reticulophagy regulator 1)
- OGDH (oxoglutarate dehydrogenase)
- PMEPA1 (prostate transmembrane protein, androgen induced 1)
- LSAMP (limbic system associated membrane protein)
- EMP1 (epithelial membrane protein 1)
- DEK (DEK proto-oncogene)
- ZBTB20 (zinc finger and BTB domain containing 20)
- UNC13B (unc-13 homolog B)
- TES (testin LIM domain protein)
- ITGA2 (integrin subunit alpha 2)
- IMMP2L (inner mitochondrial membrane peptidase subunit 2)
- PRG2 (proteoglycan 2, pro eosinophil major basic protein)
- RPL9 (ribosomal protein L9)
- RPS19 (ribosomal protein S19)
- TWF1 (twinfilin actin binding protein 1)
- GRIN2B (glutamate ionotropic receptor NMDA type subunit 2B)
- PCDH9 (protocadherin 9)
- CEACAM6 (CEA cell adhesion molecule 6)
- PA2G4 (proliferation-associated 2G4)
- TUBB4B (tubulin beta 4B class IVb)
- FOSB (FosB proto-oncogene, AP-1 transcription factor subunit)
- PERP (p53 apoptosis effector related to PMP22)
- PDIA3 (protein disulfide isomerase family A member 3)
